Gene list: CPC006 RKO 6H-wortmannin-10.0
Species: Homo sapiens
Database: Enrichr library LINCS L1000 Chem Pert
Set type: genes differentially expressed after treatment with a drug or compound
Resource: https://clue.io/

Up-regulated or higher (66):
- ADCY1 (adenylate cyclase 1)
- ADRA1A (adrenoceptor alpha 1A)
- AK2 (adenylate kinase 2)
- AP3S2 (adaptor related protein complex 3 subunit sigma 2)
- APOE (apolipoprotein E)
- ARFRP1 (ARF related protein 1)
- ARL6IP4 (ARF like GTPase 6 interacting protein 4)
- ASPN (asporin)
- ATF4 (activating transcription factor 4)
- ATP6V0E1 (ATPase H+ transporting V0 subunit e1)
- ATP9A (ATPase phospholipid transporting 9A)
- BABAM2 (BRISC and BRCA1 A complex member 2)
- BCAT2 (branched chain amino acid transaminase 2)
- BID (BH3 interacting domain death agonist)
- BMP7 (bone morphogenetic protein 7)
- CAV1 (caveolin 1)
- CAV2 (caveolin 2)
- CAV3 (caveolin 3)
- CCDC15 (coiled-coil domain containing 15)
- CCHCR1 (coiled-coil alpha-helical rod protein 1)
- CCNB1 (cyclin B1)
- CCND1 (cyclin D1)
- CD33 (CD33 molecule)
- COL1A1 (collagen type I alpha 1 chain)
- COX16 (cytochrome c oxidase assembly factor COX16)
- CRCP (CGRP receptor component)
- CTF1 (cardiotrophin 1)
- DCUN1D4 (defective in cullin neddylation 1 domain containing 4)
- DERA (deoxyribose-phosphate aldolase)
- DSP (desmoplakin)
- ELOVL5 (ELOVL fatty acid elongase 5)
- EVI5 (ecotropic viral integration site 5)
- GLUL (glutamate-ammonia ligase)
- GNAI2 (G protein subunit alpha i2)
- GTF2H2B (general transcription factor IIH subunit 2B (pseudogene))
- HEATR1 (HEAT repeat containing 1)
- HIC2 (HIC ZBTB transcriptional repressor 2)
- HMBS (hydroxymethylbilane synthase)
- HSD17B11 (hydroxysteroid 17-beta dehydrogenase 11)
- IL13RA1 (interleukin 13 receptor subunit alpha 1)
- IL16 (interleukin 16)
- LSM14A (LSM14A mRNA processing body assembly factor)
- LST1 (leukocyte specific transcript 1)
- MARS1 (methionyl-tRNA synthetase 1)
- MPC2 (mitochondrial pyruvate carrier 2)
- MTCL1 (microtubule crosslinking factor 1)
- NMT1 (N-myristoyltransferase 1)
- NOS3 (nitric oxide synthase 3)
- NPR2 (natriuretic peptide receptor 2)
- NPY (neuropeptide Y)
- NR0B1 (nuclear receptor subfamily 0 group B member 1)
- NR0B2 (nuclear receptor subfamily 0 group B member 2)
- PKP3 (plakophilin 3)
- PTK2B (protein tyrosine kinase 2 beta)
- REEP5 (receptor accessory protein 5)
- REX1BD (required for excision 1-B domain containing)
- SPR (sepiapterin reductase)
- TAFAZZIN (tafazzin, phospholipid-lysophospholipid transacylase)
- TCF7 (transcription factor 7)
- TOMM70 (translocase of outer mitochondrial membrane 70)
- TRAPPC3 (trafficking protein particle complex subunit 3)
- UTP25 (UTP25 small subunit processome component)
- VCL (vinculin)
- WASHC3 (WASH complex subunit 3)
- ZKSCAN5 (zinc finger with KRAB and SCAN domains 5)
- ZNF821 (zinc finger protein 821)

Down-regulated or lower (103):
IREB2, ARTN, DICER1, DNAH3, GNA15, LAMB4, KRT31, NR4A2, CRB1, GFPT1, GNAS, NPR1, CEP68, GP2, SYNRG, COX7C, CSF2RA, DPF2, RPA1, IDH1, COLGALT2, ICAM2, DNAJC4, ZNF407, CDKL3,
IFT81, CLCN7, REEP4, BMP15, B3GALT1, TLE6, EPS8L2, ADAM17, RREB1, PRKCI, CYP4B1, BAG3, MBNL2, PTMA, DNAJC22, JMJD7, ENSA, LAMP2, PRDM4, MPP3, FRS3, HILPDA, COPS8, PTGER4, PPP6R1,
DMP1, CLU, DDR2, NCAPD2, ALOX5AP, RBM48, RPL18, DEFB1, ABCC8, CCHCR1, DHDDS, PKLR, ERG28, ABHD6, P2RY2, CBFA2T2, CEP97, SMYD3, CES2, HSPG2, TMT1A, ST3GAL5, PRB1, CPA2, IQGAP1,
CCDC30, CLIC1, LDHC, MIA2, CDK2, PRDM16, WNT7A, PLEKHH3, CTAG2, IQCC, CLIC4, FXYD5, CETN3, ATG4A, BBLN, GMNN, LINC01565, BIRC5, WSB2, TANC2, DTX3, HUS1, NPEPL1, CD24, TJP1,
TDRD3, ABCC6, RBCK1
